Organism: Homo sapiens
Source: Harmonizome dataset Tahoe Therapeutics Tahoe 100M Perturbation Atlas
Set type: drug perturbation
Association: gene-drug perturbation associations by differential expression of gene following drug perturbation
Measurement: gene expression by RNA-seq

Increased expression (100):
- VMP1 (vacuole membrane protein 1)
- ZMYND8 (zinc finger MYND-type containing 8)
- ACACA (acetyl-CoA carboxylase alpha)
- SRCIN1 (SRC kinase signaling inhibitor 1)
- HMGCS1 (3-hydroxy-3-methylglutaryl-CoA synthase 1)
- SCD (stearoyl-CoA desaturase)
- GPRC5A (G protein-coupled receptor class C group 5 member A)
- ERBB2 (erb-b2 receptor tyrosine kinase 2)
- UBE2H (ubiquitin conjugating enzyme E2 H)
- PIK3R3 (phosphoinositide-3-kinase regulatory subunit 3)
- ACSS2 (acyl-CoA synthetase short chain family member 2)
- ASPH (aspartate beta-hydroxylase)
- CTNND1 (catenin delta 1)
- SERPINB4 (serpin family B member 4)
- S100A8 (S100 calcium binding protein A8)
- YPEL2 (yippee like 2)
- HSP90AB1 (heat shock protein 90 alpha family class B member 1)
- TOM1L1 (target of myb1 like 1 membrane trafficking protein)
- FADS2 (fatty acid desaturase 2)
- CALM1 (calmodulin 1)
- IGFBP5 (insulin like growth factor binding protein 5)
- TPM3 (tropomyosin 3)
- SMYD3 (SET and MYND domain containing 3)
- MYH9 (myosin heavy chain 9)
- ITGA2 (integrin subunit alpha 2)
- TC2N (tandem C2 domains, nuclear)
- APLP2 (amyloid beta precursor like protein 2)
- ITGA3 (integrin subunit alpha 3)
- KRT19 (keratin 19)
- NAMPT (nicotinamide phosphoribosyltransferase)
- TMEM45B (transmembrane protein 45B)
- CDH15 (cadherin 15)
- DST (dystonin)
- APP (amyloid beta precursor protein)
- THSD4 (thrombospondin type 1 domain containing 4)
- LDHA (lactate dehydrogenase A)
- TXNRD1 (thioredoxin reductase 1)
- SDC4 (syndecan 4)
- GSK3B (glycogen synthase kinase 3 beta)
- RNF19A (ring finger protein 19A, RBR E3 ubiquitin protein ligase)
- ZFP36L1 (ZFP36 like 1 zinc finger CCCH-type)
- CEMIP (cell migration inducing hyaluronidase 1)
- CCNL1 (cyclin L1)
- ITFG1 (integrin alpha FG-GAP repeat containing 1)
- YWHAZ (tyrosine 3-monooxygenase/tryptophan 5-monooxygenase activation protein zeta)
- PTK2 (protein tyrosine kinase 2)
- NIBAN2 (niban apoptosis regulator 2)
- ZNF652 (zinc finger protein 652)
- SERPINB3 (serpin family B member 3)
- DSPP (dentin sialophosphoprotein)
- VAV3 (vav guanine nucleotide exchange factor 3)
- LRBA (LPS responsive beige-like anchor protein)
- MACF1 (microtubule actin crosslinking factor 1)
- NCOA6 (nuclear receptor coactivator 6)
- CD164 (CD164 molecule)
- UGCG (UDP-glucose ceramide glucosyltransferase)
- OSMR (oncostatin M receptor)
- RERE (arginine-glutamic acid dipeptide repeats)
- TMC5 (transmembrane channel like 5)
- CDC42BPA (CDC42 binding protein kinase alpha)
- GDPD1 (glycerophosphodiester phosphodiesterase domain containing 1)
- ATP9A (ATPase phospholipid transporting 9A)
- SLC7A2 (solute carrier family 7 member 2)
- TBC1D5 (TBC1 domain family member 5)
- ATXN1 (ataxin 1)
- GPCPD1 (glycerophosphocholine phosphodiesterase 1)
- PDE4D (phosphodiesterase 4D)
- SERPINA3 (serpin family A member 3)
- EZR (ezrin)
- KRT8 (keratin 8)
- MYO1B (myosin IB)
- PTPN12 (protein tyrosine phosphatase non-receptor type 12)
- SRPK2 (SRSF protein kinase 2)
- MAP1B (microtubule associated protein 1B)
- ELF3 (E74 like ETS transcription factor 3)
- BCAS1 (brain enriched myelin associated protein 1)
- VEGFA (vascular endothelial growth factor A)
- CD55 (CD55 molecule (Cromer blood group))
- ITCH (itchy E3 ubiquitin protein ligase)
- SERINC3 (serine incorporator 3)
- PGK1 (phosphoglycerate kinase 1)
- ABHD17C (abhydrolase domain containing 17C, depalmitoylase)
- EGFR (epidermal growth factor receptor)
- DYNC1H1 (dynein cytoplasmic 1 heavy chain 1)
- RAB6A (RAB6A, member RAS oncogene family)
- CYP51A1 (cytochrome P450 family 51 subfamily A member 1)
- ADAM10 (ADAM metallopeptidase domain 10)
- MLPH (melanophilin)
- PLEC (plectin)
- PANK3 (pantothenate kinase 3)
- S100A14 (S100 calcium binding protein A14)
- ANXA2 (annexin A2)
- CAP1 (cyclase associated actin cytoskeleton regulatory protein 1)
- ABCC3 (ATP binding cassette subfamily C member 3)
- RHPN2 (rhophilin Rho GTPase binding protein 2)
- NTN4 (netrin 4)
- ANKRD36C (ankyrin repeat domain 36C)
- DUSP4 (dual specificity phosphatase 4)
- ST3GAL1 (ST3 beta-galactoside alpha-2,3-sialyltransferase 1)
- AKAP13 (A-kinase anchoring protein 13)

Decreased expression (100):
- RPL23 (ribosomal protein L23)
- RPL19 (ribosomal protein L19)
- GAPDH (glyceraldehyde-3-phosphate dehydrogenase)
- HSPA5 (heat shock protein family A (Hsp70) member 5)
- HSP90AA1 (heat shock protein 90 alpha family class A member 1)
- ACTG1 (actin gamma 1)
- RAB7A (RAB7A, member RAS oncogene family)
- SP100 (SP100 nuclear body protein)
- DTNA (dystrobrevin alpha)
- RPL35A (ribosomal protein L35a)
- INTS6 (integrator complex subunit 6)
- PTMA (prothymosin alpha)
- IFI6 (interferon alpha inducible protein 6)
- RPS6 (ribosomal protein S6)
- RPS8 (ribosomal protein S8)
- PPP6R3 (protein phosphatase 6 regulatory subunit 3)
- RPL12 (ribosomal protein L12)
- YWHAB (tyrosine 3-monooxygenase/tryptophan 5-monooxygenase activation protein beta)
- RPL34 (ribosomal protein L34)
- CDK12 (cyclin dependent kinase 12)
- RPL37A (ribosomal protein L37a)
- GRB10 (growth factor receptor bound protein 10)
- SQSTM1 (sequestosome 1)
- CSE1L (chromosome segregation 1 like)
- LARGE1 (LARGE xylosyl- and glucuronyltransferase 1)
- HMGB1 (high mobility group box 1)
- SMC4 (structural maintenance of chromosomes 4)
- IFIH1 (interferon induced with helicase C domain 1)
- ATAD2 (ATPase family AAA domain containing 2)
- RPS24 (ribosomal protein S24)
- SHANK2 (SH3 and multiple ankyrin repeat domains 2)
- PARP14 (poly(ADP-ribose) polymerase family member 14)
- PLSCR2 (phospholipid scramblase 2)
- ZNF292 (zinc finger protein 292)
- BAZ1A (bromodomain adjacent to zinc finger domain 1A)
- POLD3 (DNA polymerase delta 3, accessory subunit)
- LUC7L3 (LUC7 like 3 pre-mRNA splicing factor)
- RSRC2 (arginine and serine rich coiled-coil 2)
- CDK13 (cyclin dependent kinase 13)
- DDX60L (DExD/H-box 60 like)
- GULP1 (GULP PTB domain containing engulfment adaptor 1)
- TCEA2 (transcription elongation factor A2)
- RPS3 (ribosomal protein S3)
- GLCCI1 (glucocorticoid induced 1)
- RPS29 (ribosomal protein S29)
- FNDC3A (fibronectin type III domain containing 3A)
- NCOA3 (nuclear receptor coactivator 3)
- RPS19 (ribosomal protein S19)
- PRR11 (proline rich 11)
- RPL35 (ribosomal protein L35)
- PFDN4 (prefoldin subunit 4)
- EIF3H (eukaryotic translation initiation factor 3 subunit H)
- RRBP1 (ribosome binding protein 1)
- RAD21 (RAD21 cohesin complex component)
- RPS2 (ribosomal protein S2)
- KDM3A (lysine demethylase 3A)
- TPD52 (tumor protein D52)
- RACK1 (receptor for activated C kinase 1)
- RPL37 (ribosomal protein L37)
- NME2 (NME/NM23 nucleoside diphosphate kinase 2)
- PLSCR1 (phospholipid scramblase 1)
- BRD4 (bromodomain containing 4)
- ADIPOR2 (adiponectin receptor 2)
- SCFD1 (sec1 family domain containing 1)
- NDUFAF6 (NADH:ubiquinone oxidoreductase complex assembly factor 6)
- ZHX2 (zinc fingers and homeoboxes 2)
- RPL9 (ribosomal protein L9)
- RPL11 (ribosomal protein L11)
- STXBP4 (syntaxin binding protein 4)
- RFC3 (replication factor C subunit 3)
- USP15 (ubiquitin specific peptidase 15)
- RPLP1 (ribosomal protein lateral stalk subunit P1)
- PA2G4 (proliferation-associated 2G4)
- TENM2 (teneurin transmembrane protein 2)
- RPL5 (ribosomal protein L5)
- HSPD1 (heat shock protein family D (Hsp60) member 1)
- RAB1A (RAB1A, member RAS oncogene family)
- G2E3 (G2/M-phase specific E3 ubiquitin protein ligase)
- YWHAE (tyrosine 3-monooxygenase/tryptophan 5-monooxygenase activation protein epsilon)
- NPR2 (natriuretic peptide receptor 2)
- NUFIP2 (nuclear FMR1 interacting protein 2)
- SENP5 (SUMO specific peptidase 5)
- STAU1 (staufen double-stranded RNA binding protein 1)
- IFIT2 (interferon induced protein with tetratricopeptide repeats 2)
- RPL26 (ribosomal protein L26)
- MCU (mitochondrial calcium uniporter)
- REL (REL proto-oncogene, NF-kB subunit)
- STAT1 (signal transducer and activator of transcription 1)
- IRF1 (interferon regulatory factor 1)
- FNIP1 (folliculin interacting protein 1)
- SMAD3 (SMAD family member 3)
- YBX1 (Y-box binding protein 1)
- GNAS (GNAS complex locus)
- TRPC4AP (transient receptor potential cation channel subfamily C member 4 associated protein)
- UNC13B (unc-13 homolog B)
- RPLP2 (ribosomal protein lateral stalk subunit P2)
- PDLIM5 (PDZ and LIM domain 5)
- MSI2 (musashi RNA binding protein 2)
- RNASE1 (ribonuclease A family member 1, pancreatic)
- RPL32 (ribosomal protein L32)

Gene set: Vitamin K4_BT-474
Vitamin K4 perturbation in BT-474 cell line (Tahoe Therapeutics)
